Organism: Homo sapiens
Source: KnockTF
Method: differential expression after knockdown or knockout of a transcription factor or cofactor; direction is not given

Most changed genes, in the source's order (500):
COL5A1, ZW10, NACC2, OLFM1, G3BP2, NOLC1, POLR2D, LCN15, SOD2, GANAB, APPBP2, KLHL15, HABP4, TUFT1, COL4A1, SLC16A3, HBQ1, ZNF252P, FAM32A, CRIP2, HSDL2, ZNF271P, CKMT1B, ZBTB44, PBX1,
BICD2, PANK3, ENSA, TYMSOS, CEP20, OGFR, GSK3B, H19, TMEM245, TRAPPC5, RAD23A, EMC6, DENND5A, PRMT6, EIF3F, GLE1, PODXL2, PERP, CNTNAP2, CHCHD3, CEP104, CKMT1A, H3-3B, MRFAP1, SCARNA9,
CEP15, RHBDL3, RAB22A, BMPR2, CMTM8, CBFB, ANXA8, PRDX4, URB1-DT, CHST14, EIF2S1, CRABP2, RCAN3, ERO1A, CLIC3, USP36, RAC2, ZNF629, TBC1D10B, PPP1R14B, HRK, SIRT4, ANKRD37, KIF1C, SNORD56,
CAPN5, CRELD2, SEC62, RENBP, TMEM216, FNBP1, ZCCHC3, R3HCC1, SESN3, PRSS23, EPN1, UBE3A, NUDCD3, TSLIG2, TTC27, LONP1, TBC1D9B, ZCCHC12, ZFP90, PSMC3, ZNF845, C12orf57, AIF1L, MAP2K2, CDK9,
IGFBP5, TLK2, ASCC1, ZNF256, LONRF2, NUDC, DHX37, CNTNAP1, GPR180, SULT1A4, CDKN1A, CSK, CRACR2B, ACTA2, TOMM22, ODZ3, PCYOX1, EPDR1, PAMR1, ATF6, PDXK, STMN3, DENND6A, MLLT11, MGAT4A,
LIX1L, RABL6, LDLR, HBA2, NDUFS2, RPL26L1, PDCL, TMEM141, POLR3GL, ARHGAP19, PGBD5, CGNL1, PHACTR2, PHF5A, COL4A2, WDR54, NRAS, CCN3, TIMP3, SLC33A1, SMARCE1, SMAD5, EVI5L, MYH9, KAT2B,
PALS2, LOC400027, NABP2, PSMG4, STYXL1, ATL3, F12, GLS, CCND1, C9orf78, TTC33, ARPIN, XIST, SZRD1, SAMD4A, PDXP, SLC30A7, H2AC25, CCBE1, CYP2E1, YPEL3, H2BC5, WBP4, MYO5A, TEN1,
RPS23, NAGK, AGFG1, SNORA12, MAPK6, BSN, LHPP, HNRNPU, TBL1X, SLC30A1, GPSM2, POM121C, NEDD4L, SOX9, HBA1, NDRG1, BPNT2, IFI27L1, NSMCE4A, PIR, GMFB, MXD1, APIP, ZSCAN29, CTTN,
RABEPK, LOC729082, MSRB3, CARD11, NOSIP, ICMT, NFE2L1, BECN1, WSB2, SLPI, VKORC1L1, ZNF134, CNOT6, SLC25A51, SF3B2, ABHD2, ALDOC, ADAM15, TLCD5, USP47, ZNF317, SH3GL3, SH3BGRL2, CDH2, SMDT1,
DNAL1, IL32, PDCL3, TBX21, SDSL, ENAH, UBP1, MAP7D1, TSHZ1, NCAPD2, TACC3, RBMS2, CDS2, TXLNA, COX15, ZNF664, LOC25845, LOC100190986, ZNF616, ISG15, CFAP74, EFNB3, KCTD12, H1-0, TBC1D9,
RUMY2, BMS1, ITPRIPL2, MTA1, ZNF622, ZNF426, MAPKAPK3, PELI2, CASP7, AFG3L2, AEBP2, ANAPC15, DCAF10, TCEAL3, ZNF549, NFKBIB, BIRC3, PDCD6IP, NPTX2, PCDHB2, TPMT, GTF2H3, MNX1, PATE2, APBB3,
AAMDC, CYP1B1, IGF1R, DHRS2, IGF2BP1, DUSP19, S100A4, U2AF1, ME1, LRRC8C, SSU72, KIF1A, BCYRN1, SMARCC1, PARP12, TXNDC12, ZNF263, DDHD2, KPNA2, ANLN, INTS3, TRAK1, HSP90B1, MED11, KLHDC3,
FAM171A1, DCAF6, PITX1, SULT1A2, SPON1, CENPA, CFAP36, MUSK, ZNF14, BBS1, AGPS, S100A16, SNTB1, GPN2, LOC100129269, LMOD3, RPRD2, ZDHHC16, BGN, HDAC1, RAPGEF1, SKIC3, LOXL4, GTF3A, TIPE1,
GGACT, ELP3, XRCC2, HYPK, MYO9B, LOC100128288, USP49, POP5, OGFRL1, ZCWPW1, CCDC50, WBP11, ALDH18A1, RRBP1, VPS37D, ECI1, BEX1, BCL7B, MYPOP, SOCS2, BMP6, ZNF45, C2orf69, MRFAP1L1, SOCS1,
TUBB3, FAR1, UBE2L6, DLX3, GPAA1, PAAF1, KIFC2, KLHL42, ACP2, CREB3L2, CMSS1, ADIPOR2, NENF, DMC1, ARPP19, SCD, ARL5B, CENPBD1P, HLA-DMA, MACROH2A2, ERAP2, HYAL3, AP3S2, CDA, ZNF594,
NLRP8, TUSC2, PGM3, SLC6A10P, PLLP, C1QL4, DNAJA2, CALR, HTATIP2, SKA2, TP53INP1, DFFA, ISG20L2, BMS1P1, RGS19, SPCS3, ZKSCAN2, CBX6, TSPAN17, TMEM106A, FOXC1, LYSMD1, KLHL24, PCMT1, PFKL,
REEP6, BAX, ARL1, CDKN1C, MGMT, TIPIN, MIR515-2, ZNF583, SCGB1D2, NT5DC3, ARFGEF2, RBMX, CCDC102A, CLCNKA, CRADD, MKNK2, PGAP3, MRPS34, OR2AK2, MEX3D, RBBP5, ANAPC13, SRP19, LGALS1, ACAT1,
LOC100129055, APH1B, TRIOBP, OSBPL5, RHBDL2, COPE, PRRT2, BRD7, YTHDF2, MIR99AHG, NICN1, TELO2, TNFRSF21, XPC, GLCE, TTTY16, UQCC3, SH3TC1, GPR137B, TBC1D7, MAGEF1, NUDT3, DEXI, GNA11, FDPS,
PTGER1, LIAT1, ZNF480, RPRM, C2orf68, SPARC, LYPD6, KIF20B, TOMM34, HMGB2, KHNYN, TRAK2, SKIC8, SEC11C, ZNF358, MT2A, PRKAA2, SPEN, LRRFIP1, NADSYN1, GCC1, CCL20, APOOL, PRPF19, BIRC5,
OLIG2, MSN, POLR2C, MIR186, EPB41L3, RIN2, GATAD2A, DHCR24, H2BC11, SMIM3, PAPLN, TEAD4, FOXJ2, DNAJC8, EMILIN2, FRAT2, FAM111A, ZNF512B, AHSA1, SUPT3H, EIF3J, SWI5, FBXL20, ANKFY1, ICAM2

Perturbed factor: PATZ1 (DataSet_03_297)
